Citral
Homo sapiens, Enrichr library LINCS L1000 Chem Pert Consensus Sigs

Set type: genes differentially expressed after treatment with a drug or compound
Resource: https://maayanlab.cloud/sigcom-lincs/#/Download

Up-regulated or higher (244):
ABCC5, ACAT1, ADA, ADA2, ADAT1, ADD3, AGPAT5, AGT, AHNAK2, ALDH1A2, AMACR, ANXA3, APOD, ASPH, ASRGL1, ATP2B4, ATP6V0E2, ATP8B1, AVL9, B4GALT5, BHLHE41, BMP4, BPI, C1QTNF3, CA9,
CALD1, CANT1, CASP2, CBX3, CCR2, CD2, CD320, CD81, CD99, CDC42, CDC42EP4, CDH2, CDH6, CDR2, CEACAM8, CENPU, CEP68, CHN2, CKS2, CLC, CLEC11A, CLU, COL1A2, COL3A1, COL6A1,
COQ8A, CPA3, CRYBG1, CSGALNACT1, CTSG, CTSK, CTSZ, CXADR, CXCL1, CYCS, CYTL1, DACH1, DDX3Y, DDX42, DEFA4, DES, DIXDC1, DNTT, EDRF1, EIF1AY, ELANE, ELOVL2, ENPP2, EPHA3, ERG,
ERLIN1, ERMP1, ESYT1, FAM111A, FAM117A, FEN1, FGL2, FHL1, FKBP9, FNBP1, FOXF1, FRZB, FYB1, GALNT3, GLIPR1, GOLM1, GPER1, GPM6B, GRB7, GSDMB, GUCY1A1, GUCY1B1, IARS2, ICA1, IKZF1,
IL6R, IL7R, INPP4B, INPP5A, ITGA4, ITGAM, ITGB1BP1, JCHAIN, JPT1, KANK2, KBTBD11, KCNE4, KDM5B, KDM5D, KIF20A, KLHL21, KPNA2, LCP2, LEF1, LGALS1, LPAR1, LRRC37A3, LTF, LXN, MAGEB2,
MAP3K5, MCTP1, MCUB, MED24, MEIS2, MELK, MEOX2, MGP, MICALL2, MLLT11, MMP9, MNDA, MS4A3, MYB, NAA15, NDN, NEDD9, NES, NETO2, NFE2, NLRP2, NME4, NNMT, NOL11, NOP56,
NPTN, NPY, NUDCD3, NUP85, OLFM4, PCDH9, PCNA, PDZK1, PIEZO1, PLA2G2A, PLAT, PLCB1, PLN, PLOD2, PPM1H, PRKACB, PRKAR2B, PRKCB, PRKCQ, PROM1, PRPF4, PRTN3, PRUNE2, PSIP1, PTGDS,
PTGER4, PTPRD, RAB15, RAMP1, RASSF2, RCAN1, RESF1, RGS5, RHOH, RNASE2, RNASE3, RNF130, RNF144A, RNF43, SELL, SERINC5, SERPINF1, SERPINI1, SLC12A2, SLC15A2, SLC16A1, SLC16A4, SLC4A4, SLC6A8, SMARCA4,
SMURF2, SNX10, SORBS1, SOX9, SPARC, SPOCK1, SPOCK2, SPON1, SRGN, SRPX2, ST6GAL1, STEAP1, STX3, SUN1, TARP, TASOR, TBC1D16, TBP, TEK, TESC, TEX2, TF, THEMIS2, TIAM1, TLR4,
TMEM158, TMEM47, TNFAIP8, TPM2, TSPAN1, TSPAN7, TUBA1A, UCHL1, UGDH, VCAM1, VCL, WASHC4, WWTR1, ZKSCAN1, ZNF107, ZNF443, ZNF544, ZNF586, ZNF83

Down-regulated or lower (246):
PPIF, CADM1, WWC1, TSPAN4, RRAGD, VEGFC, LAPTM4B, SFTPB, CCNG1, GLTP, FOXL2, KRT23, SCEL, ACTR10, S100A7, RHCG, HLA-DOB, PDLIM2, RFTN1, MAGEA3, HTATIP2, DSG3, RMND5A, CLEC2B, HOXD1,
MUC5B, BCAR3, PFN2, HLF, IFI44, NAV2, PLSCR3, HIGD2A, SPINK5, IFI44L, ARL4C, GATA3, LMBRD1, SNAI2, SOCS1, OASL, CRABP2, PRDX6, EN1, SIK1, ADM, ZNF750, AMIGO2, WNT5A, OAS2,
HSPA8, POLR2I, KRT17, FABP4, CXCL10, NCALD, EMP2, CRISP3, FLRT3, EIF3G, TPRA1, AKR1C1, GCH1, SLC6A14, KRT5, CD55, PDGFC, TNNC1, NSG1, GNB2, BCAT1, ISG20, KRT7, HDGFL3, KIF5C,
NUAK1, PDE8B, FST, ADK, MX1, MAF, DNAJA3, DLX2, SMPDL3A, NKX2-1, COL4A2, STXBP2, POMP, SOX10, CLTB, MAFB, KRT14, DEFB4A, FOXO1, TMBIM1, PPP1R13B, MT1X, MFAP3L, BEX4, MCL1,
PKP1, FMR1, FBXL12, DLX5, HPSE, GNG11, PSMB8, CUTA, NDUFS4, CLIC3, SSBP2, IFIT3, KRT6A, RGS13, MAL, IL6, RAB4A, DCTN6, SPRR1A, COL9A2, TGM1, IFIT1, TFAP2C, LSM14A, CRABP1,
HLA-C, KLF4, SLIT1, ASCL1, LYN, CD36, PLEKHM1, FGFBP1, SCGB2A1, MDK, ADRB2, CRNN, ENPP1, BEX3, TGM3, OXTR, DYNLT1, IGFBP1, CD59, FGG, AKR1C3, SGCE, PHLDA1, RAD23B, BTG3,
TCF7L1, CTDNEP1, GOLT1B, G0S2, TIMM9, UCHL3, ID2, SERPINB4, IL24, CD40, ANOS1, HOXA1, SERPINB2, CTTN, KRT16, PPBP, SPRR1B, CALML5, TMEM259, PCSK6, HEY1, DIPK1A, NMU, CBS, RABAC1,
INHBB, PI3, FMO3, IFI27, STAP1, DSC3, RPL36, ISG15, HERC5, KRT15, ARHGAP5, EFEMP1, ALPL, AQP3, UBQLN2, MAGEA6, BACE2, SMAP1, AOPEP, GLUL, PRMT1, POPDC3, SERPINB3, C4BPB, ALCAM,
MAMLD1, HLA-DPA1, CGA, PPARG, TAGLN2, HERC6, DUOX1, HLA-B, SPRR2B, LAMP3, NR1H2, SNX11, CHIC2, CEBPB, ABCG1, IGF1, BST2, LMO4, TRIM29, KLK13, MEF2C, IGFBP4, OGFRL1, KLK11, PAX5,
HOXC6, IKBKE, GSTA4, IRF7, CRCT1, INO80B, GBP1, VAPA, VAMP8, MAGEA12, L1CAM, MALL, TYMP, UBE2E3, DAZAP2, HUWE1, AKR1C2, TLE1, DSG1, IRS1, PEA15
